CPC020 PC3 24H-pemoline-10.0
Homo sapiens, Enrichr library LINCS L1000 Chem Pert

Set type: genes differentially expressed after treatment with a drug or compound
Resource: https://clue.io/

Up-regulated or higher (28):
AAK1 ABCA1 AKR1C1 ALDH6A1 ARL2BP ATN1 B4GALT1 BCL6 C6orf62 CCDC25 CENPQ CRB1 CTRB2 CUL5 CYSLTR2 DNTTIP2 EIF4B FBL FMO2 HNRNPA3 IFNA2 IL15 NPAS2 NPM1 OCM2
PPP1R14D PRKAR1B WDR26

Down-regulated or lower (38):
ABCF2, ADAMTS7, APOC1, BNIP3, CCP110, CEP68, CHML, CLU, COL4A1, COPS7B, CPD, CYP4A11, DEFB1, DTX2, DUSP26, ENSA, FBXO9, FSD1, GTF3C2, IGHM, KCNQ2, KIAA0509, KLHL9, LGALS8, MIA2,
MLEC, NPAS2, PKLR, PLCE1, PPIA, SLC19A4P, SOX11, SYNRG, SYT1, SYT11, TAFAZZIN, UBR7, ZBTB24
